Organism: Rattus norvegicus
Source: Enrichr library DrugMatrix
Set type: genes differentially expressed in rat or human cells and tissues after a compound
Resource: https://ntp.niehs.nih.gov/drugmatrix/

Up-regulated or higher (297):
Acaa2, Acly, Acta2, Afg3l2, Ahcy, Akt1, Alas2, Anapc5, Ank2, Ankrd10, Ankrd13c, Anp32e, Anxa1, Ap1s2, Arf4, Arhgap45, Arhgdib, Arhgef3, Arl8b, Arrb2, Atp5f1a, Atp5f1c, Atp5mc1, Atp5mc3, Atp5po,
Atp6ap2, Atp6v1a, B3GNT1, Babam2, Baz1a, Bcap31, Bnip3l, Bpgm, Bzw2, C17h6orf62-ps1, C1qa, C1qb, C1qbp, C1qc, C2, Ca2, Calm2, Canx, Cavin2, Ccl6, Ccni, Cd37, Cd44, Cd53, Cd63,
Cd74, Cdc50a, Cdh1, Cdv3l1, Ceacam1, Cept1, Cert1, Cfl1, Cggbp1, Chchd3, Chmp5, Chst12, Cltc, Cnppd1, Commd8, Copb2, Cox5a, Cr1l, Cstb, Ctla2a, Ctsz, Cxcl12, Cycs, Ddx54, Dennd5a,
Diaph1, Dnajc9, Dnase1l3, Dnmt1, Dnpep, Dock8, Dstn, Eef2, Ehd1, Emc10, Emc3, Fbxw5, Fcgrt, Fcna, Fcnb, Fgf9, Fgl2, Fhl1, Flna, Fth1, Glul, Gmfg, Gpnmb, Gpsm3, H2ax,
Hck, HIAT1, Hmgb1, Hmgb2, Hmgn1, Hnrnpk, Hnrnpm, Hopx, Hp, Hp1bp3, Hprt1, Hspa5, Hspa8, Hspe1, Ifngr1, Ilk, Irf7, Itpa, Ivns1abp, Jchain, Kdelr2, Pnp, Lcp1, Lcp2, Ldha,
Ldhal1, Lgals3, LOC100910973, LOC120101643, LOC366772, Lrg1, Lsm5, Ltap1, Lyl1, Lypla2, Macroh2a1, Mdh2, Mgst1, Mki67, Mkrn1, Mmp2, Mrfap1, Mrpl17, Mthfd2, Mxd4, Myh9, Ndufa5, Ndufb5, Nfe2, Cbfb,
Nipsnap3a, Nkg7, Nme2, Nomo1, Notch2, Npm1, Npy, Nup210, Oas1k, Os9, Osbpl9, P4hb, Pacc1, Pcbp1, Pdlim1, Pgam1, Pgap6, Pgk1, Pglyrp1, Phb2, Plac8, Plbd1, Polr2g, Ppp1cb, Prr13,
Psma5, Psma6, Psmc1, Psme2, Ptdss1, Ptpn11, Ptpn6, Pttg1ip, Rab11a, Rab27a, Rab5if, Rab6a, Rack1, Rasa3, Rbbp7, Rbm10, Rbm39, Rbm8a, RGD1561181, Rhog, Rilpl2, Rnasek, Rnaset2, Rnf10, Rnpep,
Rpia, Rpl10, Rpl10a, Rpl12, Rpl23, Rpl32, Rps10, Rps11, Rps15, Rps19, Rps20, Rps6, Rps8, Rpsa, Rsad2, Rsbn1, RT1-Da, S100a4, Samd9, Sdcbp, Sdf4, Sec11a, Sec11c, Sec23b, Selenof,
Selenow, Serbp1, Sf3b2, Sh3bgrl3, Shisa5, Skap2, Slc30a9, Slc40a1, Smap2, Snrpb, Snrpel1, Snw1, Snx2, Snx3, Snx5, Sod1, Son, Spcs3, Sptbn1, Srgn, Srsf11, Ssr2, Stk10, Stmn1, Strip1,
Stt3b, Sub1, Sypl1, Syvn1, Tagln2, Tardbp, Tcp1, Tgoln2, Tln1, Tmed2, Tmed9, Tmem50a, Tnfsf13, Tomm22, Tpm4, Tpt1, Tram1, Trappc13, Trim27, Tsc22d1, Tspan3, Ttyh3, Tuba1b, Tubb4b, Txn1,
Txnip, Tyrobp, Uba2, Ube2j2, Ubl3, Uhrf2, Unc93b1, Uqcrc2, Usp14, Vdac2, Vdac3, Vsir, Vwf, Wbp2, Xpo1, Ybx3, Ywhah, Zc3h15-ps3, Zfand6, Zfp36l1, Zfp36l2, Zfp638

Down-regulated or lower (303):
Aanat, Abcb10, Abcb6, Abhd14b, Abtb2, Acyp1, Adam10, Adora1, Adra1b, Adra1d, Adra2b, Akap4, Alad, Alox15, Alpk3, Amfr, Anapc15, Anapc2, Apoa1, Apoa2, Appbp2, Araf, ARD1, Arf5, Arhgap8,
Arid2, Arl4a, Asic3, Asns, Tat, Atp1a3, Atp1b3, Atp6v1c1, Baat, Bach1, Banf1, Bcas2, Brd2, Bsg, Btg2, Cabp7, Capn15, Capn9, Ccna2, Ccne1, Ccng1, Ccr5, Cd320, Cdc45, Cdkn3,
Cdr2, Chrna1, Chst10, Cish, Clcn1, Cndp1, Coa5, Col10a1, Col1a1, Col9a2, Cotl1, Cpeb4, Cpne3, Creg1, Crmp1, Cxhxorf38, Cyb561a3, Cyb5a, Cyp1a1, Cyp1b1, Cyp2c22, Dapk1, Ddx1, Ddx27, Deaf1,
Dek, Dhrs1, Dhrs11, Dohh, Dpf1, Dusp14, Dusp2, Dut, Ebf1, Eef1e1, Efnb3, Eif3g, Eif4g2, Emc6, Exoc3l4, Exosc2, Ezh1, Faap24, Farsb, Folr1, Foxa3, Foxm1, Gadd45a, Gadd45gip1, Gata1,
Gatad2b, Gda, Gfra3, Ghdc, Gldc, Gna15, Gorasp1, Gphn, Grik5, Grm7, Gss, Gsta2, Gtf3c1, Guk1, Gypc, Haao, Hal, Hbs1l, Hcfc1r1, Hemgn, Hipk1, Hmg20b, Hmga2, Hpn, Hrk,
Ibsp, Id3, Ifrd2, Il2rb, Inhbe, Inpp5f, Ip6k1, Iqgap3, Isca1, Isca2, Jkamp, Jun, Katnbl1, Kcna2, Kcnn4, Kel, Khk, Kifc1, Kmt2b, Kntc1, Lage3, Lig1, Limd2, LOC100912041, Lrba,
Lsp1, Ltb4r, Ly6g6c, Lyz2, Mag, Manbal, Map2k5, Map3k12, Map4k3, Mbd3, Mcpt1, Mecp2, Mgat1, Mgat3, Mmgt2, Mmp14, Mob2, Mov10, Mrps11, Mrps5, Musk, Mxd3, Myo9a, Nap1l1, Ncaph2,
Ncoa3, Ndufb11, Nedd8, Neu2, Nipsnap1, Nlgn2, Nmnat3, Nptxr, Nrbp1, Nudt21, Nxt1, Odc1, Orm1, Otud3, P2rx2, P2rx7, Pabir1, Padi3, Papss1, Pcmtd2, Pcna, Pcsk7, Pcyt1a, Pecr, Pfkl,
Phospho1, Pip5k1c, Pkd2, Pklr, Plat, Pld2, Polr2c, Polr2i, Pom121, Ppm1f, Ppp1ca, Ppp1cc, Ppp1r9b, Ppp4r3a, Prdx2, Prelid1, Prex1, Prf1, Prg2, Prkag1, Prph, Prpsap2, Psmb3, Psmc4, Psmd13,
Psmd3, Pth2r, Ptp4a3, Pts, Puf60, Pycard, Rabl6, Rai14, Rapsn, Rbm3, Rexo2, Rgr, Rhoc, Rmnd5a, Rpl29, Rpl39, Rpp30, Rps3a, Rrm1, Rrp7a, S100b, Sars1, Sdhb, Serpina3m, Serpini2,
Sert1, Setd1a, Slc14a1, Slc25a21, Slc25a33, Slc4a1, Slc6a11, Slc6a18, Slc7a7, Slk, Slpi, Smad5, Smco4, Sms, Sparc, Spc24, Srd5a3, Srrm2, Srsf5, Stard7, Stmp1, Stx1b, Syk, Tacr1, Taldo1,
Tcp11l2, Thpol1, Tmcc2, Tmem86a, Tmpo, Tnf, Tnfsf12, Tnpo3, Tp53, Tpsb2, Trak2, Ubl4a, Ubqln4, Ucp2, Urah, Urod, Usp2, Usp38, Usp7, Vamp2, Vipr1, Vom2r40, Vps51, Ypel3, Ypel4,
Ywhag, Zfp787, Zranb3

Set: Irinotecan-5 mg/kg in Saline-Rat-Bone marrow-5d
